Gene list: CPC018 HT29 6H-cymarin-10.0
Species: Homo sapiens
Database: Enrichr library LINCS L1000 Chem Pert
Set type: genes differentially expressed after treatment with a drug or compound
Resource: https://clue.io/

Up-regulated or higher (150):
C11orf71, ATP6V1C1, DCTN2, AKR1B1, GGA2, CA4, UTP14A, UBQLN2, PRCP, DUSP5, RAD50, GOLGA2, ATP1A1, CACYBP, GABRA3, CPD, IVNS1ABP, FOXF1, HOMER2, TCP10L3, PKP3, NEUROG3, CD44, SH3BP5, ARHGEF3,
DNASE2, EDA, KANSL2, GCFC2, DSG2, BAP1, JPT2, GRM5, CCDC59, CACNA1D, GPC1, EN1, CARMIL1, GPR107, NUSAP1, XPNPEP2, CDK12, FDFT1, CEP85, NAXD, BATF, ZC3H7B, FRY, FAM149B1, EGFR,
DGCR11, GMCL1, CTBP1, ASAP2, CNPPD1, ARRB2, DDX28, ICOS, HNF4G, ARHGAP28, FOXO1, HNRNPAB, CACNG4, CETN1, NTRK2, ACO2, ATP2B1, RAC2, C1QB, CLDN7, ZKSCAN5, RBM6, CHD8, CYP51A1, LAP3,
CFH, ARHGAP35, PPP2R5B, ATP5F1D, HLF, ZNF148, PRKAG2, PPCDC, PPIL2, LSM14A, FBXW10B, ELAC2, NALF1, BAHCC1, ATP11A, PHKG2, ASIC2, PGRMC1, PWP1, CEP76, HDC, ADCYAP1, DTNA, NOS3, PSMA2,
EPS8L1, COPZ2, TAF6, CAPN10, CLCN7, COG5, ADAMTS7, HOXA1, ARHGAP33, C1QA, AMDHD2, ANGPTL2, PLCE1, APOE, EDEM3, SPAG7, COL1A1, DPM2, IL13RA1, CEP104, CACNG5, NPR2, C6orf47, VWA7, KIF2C,
RAMP2, MATR3, ARIH1, BCLAF1, BIN1, ABI2, MPIG6B, XK, CCL25, CPLX2, REG1CP, ATP1B2, EPPK1, NABP1, CA14, APOO, HDAC6, HEMK1, HAVCR1, AURKA, AASS, RGS10, AK2, DCN, NOTCH1

Down-regulated or lower (82):
- AOX1 (aldehyde oxidase 1)
- RASA1 (RAS p21 protein activator 1)
- ZSWIM1 (zinc finger SWIM-type containing 1)
- GABPB1-IT1 (GABPB1 intronic transcript)
- CPA4 (carboxypeptidase A4)
- CYP2E1 (cytochrome P450 family 2 subfamily E member 1)
- HEG1 (heart development protein with EGF like domains 1)
- SIRAL2 (SIR2 antiphage like 2)
- FBXO5 (F-box protein 5)
- CASP3 (caspase 3)
- AFM (afamin)
- CHRNG (cholinergic receptor nicotinic gamma subunit)
- FOXO4 (forkhead box O4)
- ADRB3 (adrenoceptor beta 3)
- ARNT2 (aryl hydrocarbon receptor nuclear translocator 2)
- ELAVL1 (ELAV like RNA binding protein 1)
- CSF2RA (colony stimulating factor 2 receptor subunit alpha)
- FHL1 (four and a half LIM domains 1)
- HFE (homeostatic iron regulator)
- CSNK1A1 (casein kinase 1 alpha 1)
- RPL18 (ribosomal protein L18)
- H2BC8 (H2B clustered histone 8)
- CRYGB (crystallin gamma B)
- GNA12 (G protein subunit alpha 12)
- DNAI1 (dynein axonemal intermediate chain 1)
- SPINK2 (serine peptidase inhibitor Kazal type 2)
- JMJD7 (jumonji domain containing 7)
- SRC (SRC proto-oncogene, non-receptor tyrosine kinase)
- FZD9 (frizzled class receptor 9)
- JMJD6 (jumonji domain containing 6, arginine demethylase and lysine hydroxylase)
- AKR1C1 (aldo-keto reductase family 1 member C1)
- CD3E (CD3 epsilon subunit of T-cell receptor complex)
- PAK6 (p21 (RAC1) activated kinase 6)
- BCAT2 (branched chain amino acid transaminase 2)
- PRB1 (proline rich protein BstNI subfamily 1)
- ANKRD2 (ankyrin repeat domain 2)
- NRAS (NRAS proto-oncogene, GTPase)
- EGFR (epidermal growth factor receptor)
- TAT (tyrosine aminotransferase)
- SHB (SH2 domain containing adaptor protein B)
- CCL22 (C-C motif chemokine ligand 22)
- DOCK6 (dedicator of cytokinesis 6)
- CRYGC (crystallin gamma C)
- DHRS2 (dehydrogenase/reductase 2)
- DNAJC4 (DnaJ heat shock protein family (Hsp40) member C4)
- ZSCAN5A (zinc finger and SCAN domain containing 5A)
- CRLF2 (cytokine receptor like factor 2)
- COG7 (component of oligomeric golgi complex 7)
- PLP1 (proteolipid protein 1)
- ZSCAN2 (zinc finger and SCAN domain containing 2)
- DKC1 (dyskerin pseudouridine synthase 1)
- AAMDC (adipogenesis associated Mth938 domain containing)
- PIK3R4 (phosphoinositide-3-kinase regulatory subunit 4)
- STAT5B (signal transducer and activator of transcription 5B)
- CENPC (centromere protein C)
- SIKE1 (suppressor of IKBKE 1)
- MELK (maternal embryonic leucine zipper kinase)
- COPB2 (coat protein complex I subunit beta 2)
- DAXX (death domain associated protein)
- IL6 (interleukin 6)
- ASB1 (ankyrin repeat and SOCS box containing 1)
- PLXNA1 (plexin A1)
- HSPH1 (heat shock protein family H (Hsp110) member 1)
- RFPL2 (ret finger protein like 2)
- CYP2C9 (cytochrome P450 family 2 subfamily C member 9)
- SCARB1 (scavenger receptor class B member 1)
- EML3 (EMAP like 3)
- MNAT1 (MNAT1 component of CDK activating kinase)
- CRYZ (crystallin zeta)
- NHLRC2 (NHL repeat containing 2)
- SSTR3 (somatostatin receptor 3)
- IGHM (immunoglobulin heavy constant mu)
- NT5DC2 (5'-nucleotidase domain containing 2)
- COASY (Coenzyme A synthase)
- AP3S2 (adaptor related protein complex 3 subunit sigma 2)
- CACNA1S (calcium voltage-gated channel subunit alpha1 S)
- ATRN (attractin)
- FBP2 (fructose-bisphosphatase 2)
- NPEPL1 (aminopeptidase like 1)
- ATF6 (activating transcription factor 6)
- GPR25 (G protein-coupled receptor 25)
- ICAM3 (intercellular adhesion molecule 3)
